Genes Down-Regulated In CAG Length-Dependent Proteins In 6 Mon Mouse Striatum PMID26900923
Homo sapiens, Enrichr library HDSigDB Human 2021

Study: PMID:26900923
Set type: gene signatures collected for Huntington's disease research
Resource: https://www.hdinhd.org/

Genes (575):
ABI1, ABI2, ABLIM2, ACAP2, ACAT2, ACE, ACLY, ACTN1, ACTN2, ACTR3, ACTR3B, ACVR1C, ACY1, ACYP1, ADCY5, ADGRB1, ADGRB2, ADGRB3, ADGRL3, ADORA2A, AFG2A, AGAP2, AGAP3, AGFG2, AGPAT1,
AJM1, AKAP8L, AKAP9, AKT2, ALCAM, ALKBH7, AMPD2, ANKRD27, ANKRD34A, ANKRD63, ANKS1B, ANO3, AP1AR, APOE, ARC, ARG2, ARHGAP20, ARHGAP32, ARHGAP33, ARHGEF2, ARPC1A, ARPP19, ARPP21, ASIC4, ATP2A2,
ATP2B1, ATP2B2, ATP9B, ATPAF1, ATXN1, BAG4, BAG5, BAIAP2, BBS2, BCCIP, BCL11B, BCR, BCS1L, BLVRB, BOLA1, BRAF, BRINP1, BSG, BSN, C2CD2L, CACNA1E, CACNA2D3, CACNB1, CACNB2, CACNB3,
CACNG3, CACNG4, CALB1, CALCOCO1, CAMK1D, CAMK1G, CAMK2B, CAMK2N1, CAMK4, CAMKK1, CAMKK2, CAMKV, CAP1, CAP2, CAPZA2, CARMIL2, CBR3, CBR4, CCDC85C, CCDC97, CCM2, CDH4, CDH9, CDK17, CDK19,
CDKL5, CELF1, CELSR2, CGNL1, CHAT, CHN1, CHRM4, CIT, CKB, CKMT1A, CKMT1B, CLINT1, CLU, CNKSR2, CNR1, CNST, CNTN4, CNTNAP3, CNTNAP3B, CNTNAP3C, CNTNAP5, COCH, CORO2B, COX5A, COX6B1,
CPNE5, CRACDL, CROCC, CRY2, CRYAB, CSMD1, CTTNBP2, CUTC, CX3CL1, CYFIP2, CYLD, CYP2S1, CYP46A1, DAB1, DAB2IP, DBI, DBN1, DCLK1, DCTPP1, DDC, DDI2, DDX19A, DDX19B, DEPTOR, DGKB,
DGKH, DGKI, DGKZ, DGLUCY, DGUOK, DLG2, DLG4, DLGAP2, DLGAP3, DMTN, DNAJA2, DNAJB1, DNAJC10, DNAJC19, DNAJC8, DNAJC9, DNPEP, DNTTIP1, DOC2A, DOCK3, DOCK4, DOK6, DRD2, DTYMK, DUSP12,
DUSP19, EEPD1, EIF3K, ELMOD1, ENO3, EPHA4, EPHX1, ERC2, ERCC3, ERF, ERLIN1, F8A1, F8A2, F8A3, FAM131B, FAM163B, FARP2, FBXL15, FBXL16, FCHO1, FDPS, FGFR1OP2, FKBP5, FLRT3, FN3K,
FOXG1, FOXP1, FRMPD4, FRRS1L, FSCN1, GAREM1, GAS7, GCH1, GFRA1, GIT1, GLDC, GLE1, GLS, GNAL, GNB5, GPC1, GPCPD1, GPD1, GPM6B, GPRIN3, GRIA3, GRID1, GRIK2, GRIK5, GRIN2A,
GRM1, GRM2, GRM4, GRM5, GSG1L, GSK3A, GSK3B, GSR, GUF1, HECW2, HINT2, HIVEP2, HMBS, HMG20A, HMGCL, HMGCS1, HNRNPAB, HOMER1, HPCA, HTRA1, HTT, HYOU1, ICAM5, IL1RAPL1, IL33,
ILRUN, IMPDH1, INF2, INPP5J, IPO13, IQGAP2, IQSEC2, IREB2, IRF2BPL, ITGB1BP1, ITPA, ITPKA, ITPR1, JAG1, JPH3, JPH4, JUND, KCNAB1, KCNB1, KCND2, KCNH1, KCNIP2, KCNJ2, KCNJ4, KCNT1,
KCTD1, KCTD16, KIAA1549L, KIF17, KIT, KLHDC7A, KLHL2, KRIT1, KYAT3, LACTB, LANCL1, LINGO3, LMO7, LMTK3, LPCAT4, LRFN5, LRP4, LRRC10B, LRRC4C, LRRC7, LRRTM3, LRRTM4, LRTM2, LZTS1, LZTS3,
MAP1LC3A, MAP3K10, MAP3K5, MAP6D1, MAST3, MBD2, MCAM, ME2, ME3, MINK1, MLF2, MMP17, MON1B, MTA2, MTO1, MYO18A, MYO5A, MYT1L, NAB2, NAT14, NAV1, NAV3, NAXD, NCDN, NCOR1,
NDUFAF6, NDUFB3, NDUFB5, NECAB1, NECAB2, NECTIN3, NETO1, NETO2, NEXN, NFAT5, NFYC, NGEF, NHSL2, NIT2, NLGN1, NLGN3, NLRX1, NMNAT3, NPL, NPTN, NPTXR, NRG2, NRN1, NRXN2, NT5E,
NTM, NTNG2, NTRK3, NUCKS1, NUDT18, OGDH, OGDHL, OGT, OLFM1, OLFM2, OPA1, OPCML, OSBP2, OSBPL3, OSBPL8, P4HA1, PACS1, PACSIN1, PARS2, PCDH1, PCDHGB6, PDE10A, PDE1B, PDE1C, PDE2A,
PDE4A, PDE7B, PDIA6, PDP1, PDPK1, PDPK2P, PDXK, PDZD2, PENK, PGAM2, PHACTR1, PHF14, PHRF1, PHYHIP, PITPNM2, PITPNM3, PLA2G7, PLCB1, PLD3, PLEKHA5, PLTP, PLXNA2, PLXND1, PNP, POR,
PPFIA3, PPP1CA, PPP1R12C, PPP1R14C, PPP1R16B, PPP1R1A, PPP1R1B, PPP1R9A, PPP1R9B, PPP2CA, PPP2R1A, PPP2R2A, PPP2R2B, PPP2R2C, PPP2R2D, PPP3CA, PPP3R1, PPP4C, PPP4R4, PRDX5, PRKCB, PRKCE, PRKCH, PRPF40A, PRR7,
PRRT3, PSD, PSD3, PTCD1, PTDSS2, PTK2, PTK2B, PTPN5, PTPRD, PTPRE, PTPRF, PTPRR, PTPRS, QRICH1, RAB3IP, RAB6B, RABGEF1, RAP1GAP, RAPGEF2, RASAL2, RASD2, RASGRP2, RCN1, REM2, RET,
RGS12, RGS14, RGS20, RGS7BP, RGS8, RGS9, RHBDF1, RIMS1, RIMS3, RIN1, RNF126, RNF34, RPH3A, RPS6KA4, RPS6KA5, RYR2, RYR3, SACS, SBNO1, SCAF1, SCN4B, SEC14L1, SEC14L2, SEC14L3, SELENOM,
SEMA4A, SEMA7A, SENP3, SEPHS2, SERPINB1, SEZ6, SFXN3, SGTA, SH2D5, SH3BGRL3, SH3BP1, SH3GLB2, SH3RF1, SH3RF2, SHANK3, SHISA7, SHISA9, SIK3, SIPA1L3, SLC30A3, SLC8A3, SLMAP, SMAP2, SMPD3, SNAP25,
SNRNP27, SORBS1, SORBS2, SORCS1, SORCS2, SORCS3, SOWAHA, SPATA2L, SPOCK3, SPON1, SPRED2, SPTB, SPTBN2, SRGAP1, SRM, SRR, STK26, STK32A, STK32C, STRIP2, STRN, SUSD2, SV2B, SVIL, SYNGAP1,
SYNPO, SYT2, SYTL5, TAB3, TAOK1, TBC1D4, TBC1D8, TDRP, TENM4, TESC, TEX10, TH, THBS4, THEM6, THSD7A, TIAM2, TIMCC, TLNRD1, TMEM132A, TMEM132B, TMOD1, TNS2, TOMM70, TPD52L2, TRAFD1,
TRANK1, TRERF1, TRIM46, TRIM9, TTC8, TTC9, TXNDC12, TYRO3, UBQLN4, UBTF, UBXN2B, UBXN6, UGGT1, USP15, VCAM1, VPS50, WARS2, WFS1, WIPF3, XDH, YOD1, YRDC, ZBTB7A, ZFYVE28, ZNF385B
